Organism: Homo sapiens
Source: Harmonizome dataset LINCS L1000 CMAP CRISPR Knockout Consensus Signatures
Set type: gene perturbation
Association: gene-gene associations by differential expression of gene A following perturbation of gene B
Measurement: gene expression by L1000 assay

Increased expression (250):
HBB, CXCL12, NFATC3, TCN1, CSTA, BRCA1, ACAT2, CPE, SELL, RALB, SORL1, DNAJA3, LRP4, STK10, CTSG, ARG1, PIP4K2B, SCD, CEACAM6, BEX1, BAMBI, PRPF4, SPARC, GPM6A, PCYOX1L,
PAN2, NME4, DCXR, TESC, IMPDH2, IFRD2, PLK1, CXCL14, ZDHHC6, SNCA, CALML3, SPRR1B, CASP2, SLC15A2, PSMD4, TSPAN7, ID4, GATM, EIF4B, SPRR2B, SEMA5A, CYFIP2, NTS, CA2, SELENOP,
GPI, CEACAM8, ANO10, ALOX5, LIG1, TNC, KRT14, CDH2, BANK1, NTRK2, TNIK, IRX5, ASF1B, CIT, RRAGD, RNASE2, DHCR7, ETFB, HSDL2, GSTP1, NOVA1, RNASE3, CST3, MAMLD1, KCNJ16,
HEY1, PTH2R, RNF128, S100A12, BCL2A1, FBL, CAPN3, AKR1C3, WNT5A, MXI1, AGTR1, PFKFB3, PTK2, C1orf115, MFAP3L, COX15, RNASET2, SOX9, BLM, GAPDH, ALCAM, CEACAM1, MGAM, PRG2, ALDH5A1,
HOPX, NEBL, LASP1, GLO1, IGFBP5, DEFA4, PPBP, HPGD, UNC13B, TARP, KCNJ15, TERF2, MYBL2, ATP10B, NCALD, NHS, PTPRZ1, BPI, TIMM22, SERPINA1, HS3ST1, CLCA2, P4HB, FBXW4, CUEDC2,
ANXA6, RNF167, NRN1, RFC5, ACKR3, SPRR1A, FGR, RPS5, OPHN1, MYBL1, SPRR3, FANCA, CYP4F3, RUBCNL, PLEK, NGRN, PRIM1, LYZ, FTO, DHCR24, ALDH6A1, PER3, CPS1, ALDOC, FLOT2,
PCP4, LAMP5, F8, LTA4H, TJP2, COG4, LSM5, ANP32E, SORD, VNN1, SMAGP, PLP1, RETN, PGF, LCP1, SLC2A1, EIF3K, RRM1, CCNF, DCTN4, IL17RB, ATP5PD, TPX2, PAIP2B, BMP7,
POLR2I, NMB, PEBP1, FCN1, SF3B3, HIP1R, DYSF, TYRO3, GINS2, SHCBP1, TARBP1, COLEC11, UNG, ACTA2, SLC6A1, PKMYT1, CSE1L, CCNG1, ALDH18A1, ATP5MC2, HEY2, GPD1L, SERBP1, NUDT4, RPL36,
RBM42, POLD2, TACSTD2, BDH1, PDZD8, CYTL1, CYP2C18, HAL, VNN2, TP63, PMP2, STATH, DNASE1L3, DHFR, GAD1, TREM1, DKK3, DMD, GLB1, LAGE3, CAMP, GOT2, RNASEH2A, BHMT, OGDHL,
KRT17, ZNF185, POF1B, PAK1, SFTPA2, MTHFD1, MST1, H1-10, MAL, ADH5, UQCRC1, PIP5K1B, LOC730101, ARHGAP19, COPZ1, ILK, KIF5C, PRUNE2, DMBT1, MARCKSL1, MCM10, KIF2C, CDH3, PPP3CA, MACIR

Decreased expression (250):
MMP1, CHAC1, CPM, SFRP4, ASS1, YBX3, MICAL2, STAT3, ANKRD11, FN1, NVL, TAX1BP3, SLC38A6, KLF6, THBS1, FBLN1, CTSZ, SERPINF1, ATF3, CXCL11, CRK, CFB, GREM1, CD9, GPRC5A,
MXRA5, CXCL10, COL6A2, AMIGO2, CTSK, EMP1, DUSP5, RNF6, COL1A1, SPON2, MBL2, PHLDA2, GAS6, DEPTOR, CMAHP, GULP1, TMEM158, ZKSCAN1, SERPINB8, ANXA1, BRD4, BRD2, ISG20, PLAAT4, MIR22HG,
BMP4, TMEM70, WDR7, LEPROT, LY96, COL15A1, ASAP2, COMP, RBPMS, OSR2, PTGIS, TAGLN, TGM2, SNAI2, PLK2, LAMB1, SFRP1, LRRFIP1, FGL2, MYC, PERP, PAPSS1, BIK, COL6A1, ZBTB35,
IL7R, CCNA2, TPPP3, ASPN, PDGFRL, KRAS, ALDH7A1, ISLR, DCN, HMOX1, RAB9A, LYN, RECQL, HIRA, DPYSL2, MS4A6A, AGAP1, ADAMDEC1, CSRP3, SLC38A1, PHACTR2, CHI3L1, LOXL1, NID2, LTBP2,
MMP10, ETNK1, CRIP1, ADH1B, XIC, CAVIN1, RAP2B, SDC2, CTH, PTS, PALLD, PMP22, GUCY1A1, ATP5MJ, CD14, MCTP1, POSTN, CCL8, HERPUD1, TFPI2, MREG, CLGN, GATA6, CDKN2A, AGR2,
NEAT1, RARRES1, EGR1, PLAU, MFAP4, NAA15, RIOK3, TM4SF1, GTPBP8, RUNX1T1, ZNF331, LXN, CEL, IFIT1, PIR, CD58, CD163, HLA-DQA1, POLR2D, LITAF, SLC7A11, PDPK1, DCAF10, ALDH1A1, FPR3,
SCAF11, PCSK5, RTN4, CCL2, EHF, PAEP, SLC7A7, ZC2HC1A, TACC1, IFI27, XAF1, TFAP2C, SLC26A2, CCN2, DNMT3A, RTCA, ARHGEF3, TOX3, DDAH1, CCR2, KLF5, PDCD10, TRIB2, ST3GAL1, ST6GALNAC5,
TNFAIP3, DEPP1, EREG, F13A1, GLRX, MRPL13, NXN, MX1, CFH, KRT19, PDGFRA, BCAP29, SMURF2, COMMD8, ENC1, GOLT1B, RBM3, VLDLR, HGSNAT, TES, GABRP, RCBTB2, BST2, SERPING1, METRN,
TMPRSS4, TWF1, FILIP1L, CILP, MOCOS, ESF1, SLC30A1, DNAJB6, TNFSF10, GADD45A, COL6A3, PDCD6, FKBP11, UBXN7, WBP4, TMEM47, FTH1, ISYNA1, PLTP, MYO5C, NNMT, ERBB3, SULF1, SERPINE1, C1S,
MS4A4A, ZNF586, CHIC2, RAMP1, CST1, TFRC, SEC24D, ISG20L2, OSMR, CLCA4, PAK1IP1, PEG10, EPB41L3, PRSS12, HOXB2, CARD10, PTPRC, SMPDL3A, SGMS1, RIN2, DOCK4, EIF5B, CST6, VAMP8, EIF1AX

Gene list: IRAG2
inositol 1,4,5-triphosphate receptor associated 2 (NCBI Entrez Gene Database, 4033)
Link: https://ncbi.nlm.nih.gov/gene/4033
